Organism: Homo sapiens
Source: Enrichr library LINCS L1000 Chem Pert
Set type: genes differentially expressed after treatment with a drug or compound
Resource: https://clue.io/

Up-regulated or higher (146):
- RARRES1 (retinoic acid receptor responder 1)
- RSRP1 (arginine and serine rich protein 1)
- EPHA3 (EPH receptor A3)
- ACTG2 (actin gamma 2, smooth muscle)
- GOLGA8B (golgin A8 family member B)
- GATA3 (GATA binding protein 3)
- MGP (matrix Gla protein)
- VAT1 (vesicle amine transport 1)
- EFEMP1 (EGF-like fibulin extracellular matrix protein 1)
- SULF1 (sulfatase 1)
- CTSD (cathepsin D)
- ID1 (inhibitor of DNA binding 1)
- CRYAB (crystallin alpha B)
- SELENBP1 (selenium binding protein 1)
- SOX4 (SRY-box transcription factor 4)
- NDRG1 (N-myc downstream regulated 1)
- MUC1 (mucin 1, cell surface associated)
- PDLIM1 (PDZ and LIM domain 1)
- RASSF2 (Ras association domain family member 2)
- KRT8 (keratin 8)
- KRT4 (keratin 4)
- RETREG1 (reticulophagy regulator 1)
- C3 (complement C3)
- FBLN1 (fibulin 1)
- NEBL (nebulette)
- ACKR3 (atypical chemokine receptor 3)
- NYNRIN (NYN domain and retroviral integrase containing)
- YPEL5 (yippee like 5)
- MAOA (monoamine oxidase A)
- BCAS3 (BCAS3 microtubule associated cell migration factor)
- LIMK2 (LIM domain kinase 2)
- MATN2 (matrilin 2)
- TP53I3 (tumor protein p53 inducible protein 3)
- METRN (meteorin, glial cell differentiation regulator)
- COL1A1 (collagen type I alpha 1 chain)
- MYL9 (myosin light chain 9)
- JUP (junction plakoglobin)
- COL3A1 (collagen type III alpha 1 chain)
- RAB25 (RAB25, member RAS oncogene family)
- BTG1 (BTG anti-proliferation factor 1)
- IL32 (interleukin 32)
- ISG15 (ISG15 ubiquitin like modifier)
- TMPRSS3 (transmembrane serine protease 3)
- NUPR1 (nuclear protein 1, transcriptional regulator)
- ASPN (asporin)
- KLHL24 (kelch like family member 24)
- IFITM1 (interferon induced transmembrane protein 1)
- DCN (decorin)
- EMP2 (epithelial membrane protein 2)
- SAT1 (spermidine/spermine N1-acetyltransferase 1)
- GOLGA8A (golgin A8 family member A)
- RGS1 (regulator of G protein signaling 1)
- VAMP8 (vesicle associated membrane protein 8)
- CYP4B1 (cytochrome P450 family 4 subfamily B member 1)
- PALLD (palladin, cytoskeletal associated protein)
- TCEAL4 (transcription elongation factor A like 4)
- ABHD4 (abhydrolase domain containing 4, N-acyl phospholipase B)
- TRIM22 (tripartite motif containing 22)
- SCPEP1 (serine carboxypeptidase 1)
- AGL (amylo-alpha-1,6-glucosidase and 4-alpha-glucanotransferase)
- TOX3 (TOX high mobility group box family member 3)
- CDKN1C (cyclin dependent kinase inhibitor 1C)
- KRT19 (keratin 19)
- TP53TG1 (TP53 target 1)
- TMT1A (thiol methyltransferase 1A)
- FILIP1L (filamin A interacting protein 1 like)
- IFI6 (interferon alpha inducible protein 6)
- SERPINF1 (serpin family F member 1)
- GSN (gelsolin)
- TPM1 (tropomyosin 1)
- LCN2 (lipocalin 2)
- F13A1 (coagulation factor XIII A chain)
- SYNE2 (spectrin repeat containing nuclear envelope protein 2)
- SPINK1 (serine peptidase inhibitor Kazal type 1)
- PIK3C2B (phosphatidylinositol-4-phosphate 3-kinase catalytic subunit type 2 beta)
- STON1 (stonin 1)
- SPINT1 (serine peptidase inhibitor, Kunitz type 1)
- PDGFD (platelet derived growth factor D)
- EGFL6 (EGF like domain multiple 6)
- BTG2 (BTG anti-proliferation factor 2)
- MME (membrane metalloendopeptidase)
- TMEM45A (transmembrane protein 45A)
- TRIM29 (tripartite motif containing 29)
- RPS4Y1 (ribosomal protein S4 Y-linked 1)
- CLIC3 (CLIC family member 3)
- GSTM3 (glutathione S-transferase mu 3)
- SMPDL3A (sphingomyelin phosphodiesterase acid like 3A)
- RGCC (regulator of cell cycle)
- FCGBP (Fc gamma binding protein)
- WASHC3 (WASH complex subunit 3)
- RUNX1T1 (RUNX1 partner transcriptional co-repressor 1)
- CFD (complement factor D)
- PAN2 (poly(A) specific ribonuclease subunit PAN2)
- GPX2 (glutathione peroxidase 2)
- S100A10 (S100 calcium binding protein A10)
- TRIM16 (tripartite motif containing 16)
- BLNK (B cell linker)
- ATP2B4 (ATPase plasma membrane Ca2+ transporting 4)
- GATA6 (GATA binding protein 6)
- CD24 (CD24 molecule)
- TSC22D3 (TSC22 domain family member 3)
- GM2A (ganglioside GM2 activator)
- SEL1L3 (SEL1L family member 3)
- HPGD (15-hydroxyprostaglandin dehydrogenase)
- HSPB8 (heat shock protein family B (small) member 8)
- LTBP1 (latent transforming growth factor beta binding protein 1)
- MXRA5 (matrix remodeling associated 5)
- PDCD4 (programmed cell death 4)
- OLFML2A (olfactomedin like 2A)
- CA12 (carbonic anhydrase 12)
- KRT6A (keratin 6A)
- IRF9 (interferon regulatory factor 9)
- SLC7A7 (solute carrier family 7 member 7)
- NEAT1 (nuclear paraspeckle assembly transcript 1)
- PTGER4 (prostaglandin E receptor 4)
- KRT13 (keratin 13)
- PAPSS2 (3'-phosphoadenosine 5'-phosphosulfate synthase 2)
- MYO5C (myosin VC)
- MAF (MAF bZIP transcription factor)
- CFB (complement factor B)
- PHACTR2 (phosphatase and actin regulator 2)
- MAGED2 (MAGE family member D2)
- DDR1 (discoidin domain receptor tyrosine kinase 1)
- H2AC6 (H2A clustered histone 6)
- GPNMB (glycoprotein nmb)
- H2BC5 (H2B clustered histone 5)
- STOM (stomatin)
- ACTA2 (actin alpha 2, smooth muscle)
- UST (uronyl 2-sulfotransferase)
- SH3YL1 (SH3 and SYLF domain containing 1)
- DSTN (destrin, actin depolymerizing factor)
- NPEPL1 (aminopeptidase like 1)
- FGF9 (fibroblast growth factor 9)
- HCAR3 (hydroxycarboxylic acid receptor 3)
- COBLL1 (cordon-bleu WH2 repeat protein like 1)
- ALDH1A1 (aldehyde dehydrogenase 1 family member A1)
- OPLAH (5-oxoprolinase, ATP-hydrolysing)
- AHNAK (AHNAK nucleoprotein)
- AOPEP (aminopeptidase O (putative))
- SULT1A1 (sulfotransferase family 1A member 1)
- CRIP1 (cysteine rich protein 1)
- AP1M2 (adaptor related protein complex 1 subunit mu 2)
- PYCARD (PYD and CARD domain containing)
- IFI27 (interferon alpha inducible protein 27)
- CAPN1 (calpain 1)
- RARRES2 (retinoic acid receptor responder 2)

Down-regulated or lower (115):
ANP32E, ASPM, AURKA, AXL, AZGP1, BIRC5, BUB1, CCNA2, CCNB2, CCND1, CCNF, CDC20, CDC25A, CDC6, CDK1, CDKN2C, CENPA, CENPF, CENPN, CENPU, CSE1L, CXCL1, DBF4, DCK, DLGAP5,
DNAJC9, DTL, DUSP4, DUSP6, ECI2, ECT2, EGR1, EGR2, EGR3, EMG1, ENC1, EREG, ETV1, ETV5, EZH2, FANCG, FEN1, FOSL1, FOXM1, GINS1, GINS2, GTSE1, H4C3, HBEGF, HMGA1,
IER3, IFRD2, IL13RA2, ITGB5, KCNE4, KIF14, LBR, MAD2L1, MAMLD1, MCM10, MCM2, MCM3, MCM5, MELK, NCAPG, NDC80, NETO2, NPTX2, NPY, NRGN, NT5E, PARP2, PCNA, PHLDA1, PHLDA2,
PLAT, PLK1, POLE2, PRC1, PRIM1, PSAT1, PSPH, RAD51AP1, RANBP1, RFC2, RFC3, RRM2, SACS, SEH1L, SERPIND1, SERPINE2, SH2B3, SHCBP1, SLC20A1, SMC4, SNAP25, SPDL1, SPRY2, SPRY4, STEAP1,
STX1A, TACC3, TIPIN, TMEM158, TOP2A, TPX2, TRIB2, TYMS, UBE2C, UBE2S, UBR7, UPP1, USP1, VRK1, ZWINT

Set: LJP005 MCF10A 24H-PD-184352-1.11
